Vismo-Ester
Homo sapiens, Enrichr library LINCS L1000 Chem Pert Consensus Sigs

Set type: genes differentially expressed after treatment with a drug or compound
Resource: https://maayanlab.cloud/sigcom-lincs/#/Download

Up-regulated or higher (246):
ATF3, FEN1, WNT2, ALDH7A1, TUBB2A, RAP1GAP2, PDZK1IP1, IFI27, IRF8, ST6GALNAC5, SELENOP, DIPK1A, GUCY1A1, FDFT1, CHN1, KDM3A, IVNS1ABP, TOP2A, EFNA1, RRP12, CDC25B, RARRES1, YME1L1, ELP5, PCLAF,
ITGB1BP1, SCUBE2, CRABP1, SH3BGRL, MYCL, SC5D, NES, PDGFRA, CRYAB, EXOSC4, PROM1, SLC6A8, SCGB1D2, DUSP2, LEF1, LUM, FBLN5, HOXA10, CLDN4, ILK, NEDD9, CP, F12, CRK, BEX4,
SERPINB5, PDIA6, CHEK2, UTRN, HDGFL3, PRKD3, GNPTAB, SSPN, TTK, RUFY3, DNM1L, PTPRZ1, TOMM70, CXCL14, MGLL, TRAF5, ZNF83, CRYBG1, MAP3K5, VTCN1, CX3CL1, APOD, BIRC5, CKS1B, PAK1,
TFAP2C, PELI1, ADGRF5, KDELR3, GRAMD2B, TNFAIP6, PDZD2, CIAO3, VCAN, RAN, FGF13, THAP12, PDE4B, ATP8A1, MMP11, ADA, EDNRA, TES, EGR3, LXN, HPGD, BEX3, CHRDL1, CLIC4, CORO1C,
TCIM, SLC2A5, SCGB2A2, HILPDA, LTF, HACD3, ZNF22, IGF1, GEM, EPHA3, SOD2, LBP, GBP2, CSRP2, BAALC, RGCC, NRIP1, RFC5, TNC, UBE2C, GDI2, CEP57, IFI16, TCEAL9, POP5,
MRPS16, PDE2A, KRT23, ADAMTS5, GABRP, RGS2, TMEM126B, INHBA, RND3, CD52, TOX3, BTG3, SOX10, PLXNC1, FAR2, ITIH5, ZNF43, KLK5, PARP2, CXCL12, RIN2, TTC39A, PRKCB, PSMD10, SCGB2A1,
TRIM29, HEPH, EIF5, ZNF586, CPE, ALDH1A2, RRM2, TIMM9, ISG20L2, GPR88, DNTT, GABRE, SULT1C2, GAS1, KMO, PEA15, TXNL4B, AZGP1, SPON1, MFAP5, POSTN, PSCA, DTX4, ARHGAP12, EFEMP1,
IGSF3, PTN, AZIN1, TMPRSS2, PCP4, CDK1, OXTR, PPA1, UGT2B28, BLNK, KRT15, DNAJB6, TPD52, SLC25A37, ZNF117, CRABP2, VGLL4, IL33, E2F2, MMP7, CCND2, CXCL1, ROPN1B, BTG1, CYB5R2,
ZNF195, TYMS, CENPU, PTHLH, CDC20, ALG13, METAP2, MRPL15, MBOAT2, GAL, CCT4, SORL1, CD59, NOX4, HBB, CKS2, TMEM158, CCNB1IP1, ZNF107, WEE1, MAP7, RARRES2, CD58, MCTS1, KHDRBS3,
MAMLD1, PLCXD1, ARMCX6, SFRP1, HTATIP2, SERHL2, SINHCAF, ABI1, MREG, CLDN8, SLC15A2, SELL, SLC43A3, LY75, GPM6B, MARCKSL1, TRIB3, CHI3L1, GBP1, HEATR1, DMTF1

Down-regulated or lower (243):
AMPH, IGFBP6, RPS27L, JMJD6, SNX7, AKAP12, BEX1, PLS1, TRAPPC8, CKM, ATP5F1D, NUP85, TNNC1, ROBO1, CALB1, ZNF217, PPP1R15A, KLF2, USP48, KRT13, DYNLRB1, FZD5, IFRD2, QSOX1, CD4,
NOTCH3, CSRP3, CLPX, CTSZ, TYMP, RAB25, TPI1, ANPEP, KRT18, SAFB2, CES2, FABP4, ITM2B, BID, HSD11B1, EDF1, TLE5, HHEX, ELF1, PPIB, GNG11, POR, ST6GALNAC2, SH3BP4, ISG15,
ANXA10, IRS1, AGR2, AXL, COL5A2, DHRS2, TOB1, TUBGCP3, ACAT2, NR4A1, TPM2, TENT5A, STAP2, ENC1, BRD2, CERK, ZNF512B, CTDSP1, ID1, SLC35D1, PPP2R5E, MXRA7, TNNT1, FGFR3, CFD,
NECAB3, CSF2RB, NR4A2, TM6SF1, CTH, TBC1D31, SLC38A10, MYOT, REN, SIK1, LAPTM4B, TM9SF2, JPT1, SPINT2, TYROBP, RFXANK, ADIRF, ATP5PD, MBNL2, GRHPR, DKK1, RTN3, RCAN2, PBLD, MYH2,
SMPX, DMD, ALCAM, ADH1C, FDX1, CSTA, ZCCHC14, CD74, REG1A, NTS, CST7, DLK1, FBN2, RRS1, AQP3, PYCARD, PRUNE2, IARS2, ABCC1, LPAR2, SLC4A4, PPP1R10, SERINC3, NOTCH1, GPER1,
CDKN1A, RAMP3, UQCR11, PLD3, PRPSAP1, SLC25A24, TSPAN4, CHN2, CBS, SULT1A2, COL6A2, SDC4, PRKAR1A, ATP9A, LZTFL1, ARFGEF2, GCHFR, SLC75A1, BASP1, GBE1, OLFM4, FTH1, GCLM, ATP2A3, PECR,
TIMM22, MFSD1, TECR, DSP, NDUFS8, TFPI2, ZNF423, SS18L1, PITPNC1, HIPK1, ITFG1, KIT, SYT1, SERF2, ERBB4, SNAP25, CLINT1, RHOB, C3AR1, PDGFC, CAV1, GNB1, SULT1A1, TPSB2, TGFB1,
PRR4, RPS26, RTF1, WDR7, MYL1, BZW2, CST3, RBP1, FDXR, TPSAB1, CNOT4, STXBP2, CHGB, RELB, TRIB2, PEG3, TPM3, KLHL41, REG3A, CACNA2D2, STATH, ERGIC3, ENO3, PACSIN3, SLC7A11,
PIGT, AK1, ACTA1, SLC47A1, IQGAP1, STC1, TSPO, SCAND1, ADCY9, DCXR, MYL2, FCER1G, SLC25A14, YTHDF1, GRWD1, IL1RN, VSNL1, CPB1, CITED2, GATA3, EPHX1, MAOA, TGFA, UCKL1, PGC,
GNAI1, LOXL2, CHP1, COQ8A, NAT9, MICAL1, STAR, HK2, PRKCI, NACC2, DES, PIK3CD, CTNNBL1, GPX2, TXNL4A, NQO1, NHERF1, SERPINB2
